SYK_druginhibition_288_GSE43510
Homo sapiens, Enrichr library Kinase Perturbations from GEO

Study: GSE43510
Set type: genes differentially expressed after knockdown, knockout, mutation or overexpression of the named gene
Resource: http://www.ncbi.nlm.nih.gov/geo/

Up-regulated or higher (300):
VPS13C, PTPN18, TRIM8, FAM168A, USP11, CENATAC, PDE3B, MKNK2, JMJD1C, TXNDC12, IK, SUSD6, INIP, ANXA2, COX20, APBB1IP, TNRC6B, CD38, ZYG11B, CBFA2T3, SEC22C, LGALS8, ITGB7, GRN, MDM4,
FCHO1, COA5, DOCK8, NCBP2, STAU2, SON, CCNB2, EMSY, ST14, IDS, NCOA3, EPS15L1, ART5, MAP2K3, ANKIB1, IL10RA, PNISR, HSH2D, PAN2, TUBA1A, TOP2A, C5orf34, UTP14C, FNTA, NUF2,
ANKRD49, HLA-DMB, RABAC1, PRKAG1, COQ10B, NDUFB5, SUPT20H, MTPN, NLRP2, FIG4, KDM4C, PAIP2, TECPR1, OAZ1, ARMCX3, COX6C, PPP1R12A, IGBP1, TRIM23, KIF14, BTG2, ATG12, PTPRC, BNIP3L, GPR21,
B2M, BMPR2, KLHDC2, BBS10, GFRA4, CEACAM1, DOCK11, CD79B, CHD9, PPP1R18, PEX11B, PTRHD1, ZNF280D, PILRB, PAN3, TAF8, ABCA11P, ATP6V1H, QNG1, NUFIP2, RECQL, RICTOR, EP300, TRAM1, ASB7,
HMGN4, C11orf71, PXK, LAMTOR5, ANAPC16, TAX1BP1, ATP5MJ, SYF2, PLIN3, PUM1, ARHGAP19, CCNI, CRLF3, ZNF587, NAGK, RACGAP1, CRNKL1, PHF20L1, ALOX5AP, OAS1, STAM2, KIAA0930, CDC25B, ARHGAP15, ASH2L,
SKA2, ZNF91, ADD1, CD52, CCNG1, YPEL5, SEPTIN9, SEPTIN6, UBE2G1, SETDB2, ITM2B, SNAPIN, FAM120B, SDCCAG8, ETFRF1, STK17A, VAMP1, ST8SIA4, RNF145, SIT1, IFT20, ZNF436, CDKN1B, DPP8, PSMD10,
TBCK, MBD4, UGT8, EML6, VEZF1, VAV1, MTM1, TCF4, FCRL1, DDR1, EEIG1, PRPSAP2, METTL23, TTC3, ATOSA, AKIRIN1, UNC119B, TXNIP, BRK1, SNTA1, GDE1, H2AC6, SH3GLB1, KATNAL1, PNPLA8,
CCDC69, RASAL1, INO80C, NCAPG, PLEKHG1, BKGD, KDM4B, RASA1, LMTK2, SERF2, UBA3, CMTM6, FAM13B, CREBBP, SYNRG, HP1BP3, PHIP, GGPS1, MECP2, NDUFB1, ID3, TTC32, COMMD7, CLK1, SEC22B,
YWHAB, ELP3, MAPKAPK5-AS1, ABCA7, OSBPL11, AACS, CERK, SNX15, EIF2AK1, RPL28, FKBP3, TMEM167A, ORAI2, OGA, USP47, CEP68, UBE3B, P2RY8, PNRC1, FCHSD2, DECR1, SORL1, AGTRAP, G2E3, BMAL1,
AURKA, PGS1, HINT1, RAB5A, SLC26A2, RPL15, ASB8, ALKBH7, ERLEC1, CAMK2G, C3orf70, TAB2, DLGAP1, SH3BGRL, GABARAPL2, ACYP2, TRADD, WIPI1, MAP1LC3B, CHD2, MED13L, NBR1, BBS4, ZFYVE16, WAC,
DAZAP2, NPC2, YIPF5, MTMR1, RNF135, PLCG2, MDH1, KPNA5, SGO2, MTMR9, HPCAL1, AFF4, CHMP7, ARL3, PAPSS1, TZMP1, RAB3GAP1, GNA13, CCDC90B, TMEM87B, TMT1A, DCK, SERTAD3, SPTY2D1, RAP2A,
SEMA4B, ATM, CSTA, TNIP1, ARHGEF3, ACBD5, WDR41, KRABD4, LDLRAP1, ASXL2, H2AZ2, MTRFR, ZNF767P, CALM1, NIBAN3, MCTP2, TIPE1, EFNB2, BBX, C17orf75, ARF4, ASXL1, FGFR1OP2, BIRC5, LY86

Down-regulated or lower (300):
AAMP ABCC4 ADSL AICDA ALAS2 ALG5 ALKBH3 ANKRD16 APTX ATPSCKMT B4GALT5 BABAM2 BAG1 BAG2 BATF BCL2A1 BCS1L BID BRI3BP BRPF1 BTG3 BYSL C8orf33 CACYBP CARS1
CCDC51 CCDC86 CCT4 CCT5 CCT7 CD1C CD22 CD320 CD53 CD83 CDC23 CDC6 CDK12 CDK4 CDK7 CELF2 CENPM CENPV CERS2 CFAP20 CHCHD4 CIAPIN1 CLPTM1L CMSS1 CNOT9
COQ3 CSTF2 CTSC CTU2 CUTC CYB5R2 DBI DBN1 DCTPP1 DCUN1D5 DDX1 DDX10 DDX20 DHRS13 DHRS9 DIAPH1 DNAJA1 DTD1 DTL DTYMK DUS3L DUSP2 EBP EI24 EIF1AD
EIF2B3 EIF5B ENOPH1 ENTR1 EPOP ETF1 EXOSC4 FAM89A FBXO5 FDFT1 FMNL2 FRAS1 GARS1 GDAP1 GINS2 GINS3 GMPS GNAI3 GNL3 GNPDA1 GNPNAT1 GPN1 GPX7 GTSF1 GYPC
HCCS HDAC3 HDDC3 HEATR5B HIVEP1 HMBS HNRNPAB HPRT1 HSPA14 HSPA9 ICE1 IDI1 IFT22 IFT56 IMPDH2 INSIG1 IRAG2 ITPA JAZF1 KARS1 KDM6B KIF9 KLHL18 KMO KNTC1
LAPTM5 LARP4B LONRF1 LRATD1 LSM2 MAFK MAPKAPK5 MASTL MCM2 MCM4 MDN1 MEST METTL21A MFSD1 MIR155HG MIR17 MLH1 MMP1 MND1 MRPL14 MRPL16 MRPL39 MRPL45 MRPS12 MRPS23
MRPS26 MRPS7 MRTO4 MTHFD1L MTMR14 MUM1 MX1 MXI1 MYC MYO19 NAA20 NAA25 NAAA NAB2 NETO2 NFKB2 NFKBIE NFKBIZ NFXL1 NIBAN1 NME3 NOP16 NPM1 NR3C1 NT5C
NUDCD1 NUDT5 NUP153 NXT1 ODC1 OSGEP PAICS PAK1IP1 PANX1 PCID2 PDIA6 PGRMC1 PIM2 PLD6 PLPBP PNO1 POLQ POLR1B POLR1C POLR3C POP1 POP7 PPCDC PPFIA1 PPP4R2
PPTC7 PRDM15 PRMT5 PSAT1 PSMB7 PSMB9 PSMD13 PSME3 PSMG3 PUM3 PUS7 QDPR R3HCC1 RAB15 RABGAP1L RARS1 RFC1 RFC2 RIF1 RILPL2 RIMS2 RNF8 RPF2 RPP40 RRAS2
RTCB RUVBL2 SARS1 SERBP1 SET SETX SFXN4 SH2D5 SH3KBP1 SKAP2 SLA SLC25A19 SLC30A1 SLC35F2 SMARCC1 SNAPC4 SNHG12 SNORD81 SNRNP25 SNRPC SRA1 ST13 STOM STOML2 STRA13
STT3A SUMO3 TARBP2 TCF19 TENT4B TESC TEX30 THG1L TIAM1 TIMM23 TIPIN TLR10 TM2D3 TMEM268 TMEM70 TMEM97 TMTC4 TNFAIP3 TNFRSF17 TOR1A TSEN2 TUBA1B TUSC2 TWNK UBA5
UBALD2 UBE2B UBE2N UMPS UNG UQCC3 URB2 USP31 UTP23 WARS1 WDR18 WDR43 YARS1 YRDC YWHAG ZBTB21 ZC3H14 ZCCHC17 ZFP1 ZNF32 ZNF593 ZNF598 ZNF689 ZNRF3 ZYX
